# BRD-K23984367_S1040_PC3_6.0_h_10.0_um

Organism: Homo sapiens
Source: Harmonizome dataset LINCS L1000 CMAP Signatures of Differentially Expressed Genes for Small Molecules
Set type: small molecule perturbation
Association: gene-small molecule associations by differential expression of gene following small molecule perturbation
Measurement: gene expression by L1000 assay

Increased expression (18):
LTB, TNIP1, PTGDS, CXCL2, GADD45A, VCAM1, CCL20, DDIT4, SLC7A11, PTX3, NRIP1, GDF15, DDC, FGFR3, TRIB3, NFKBIA, ASNS, CHAC1

Decreased expression (13):
AOX1, ASS1, CDCA4, DUSP4, GAS1, HMGCS1, IRAK1, IRS2, KIF20A, MGP, NFIB, SFRP1, TIPARP
